Organism: Homo sapiens
Source: Enrichr library RNAseq Automatic GEO Signatures Human
Set type: genes differentially expressed between conditions of a GEO RNA-seq study

Up-regulated or higher (250):
GIMAP2, SLC9A9, NOL8, MDFIC, TM9SF3, NR1D2, ABCA8, PARP14, CEMP1, TMEM150C, TLR4, AC013461.1, SVIL, ZHX1, SAMD9, KLF12, FLRT2, IL6ST, SOCS3, MT-ND6, RP11-326A19.5, ZNF449, PRKCA, HEPH, MEOX2,
ARMCX1, MATN2, GUCY1A2, AMMECR1, IRF2, LRRC17, RIN2, PNRC2, SLC43A3, MITF, MAB21L1, GSTA4, PROS1, IL10RB, CFI, SFRP1, CLK1, TBC1D9, CAT, DDX60, HNMT, LDLR, NEMF, TCIM, ITGAV,
CTSO, HSPD1, SLC16A9, FAM171B, GPX8, DRAM2, KCNQ1, LRRFIP1, RAB9A, AK3, ZEB2, NTRK2, SELENOP, RECQL, IL33, FOS, AS3MT, CPQ, SSPN, SNX2, B2M, ZNF605, PLS3, CMYA5, GJA1,
TNFSF12-TNFSF13, EIF2AK2, PIK3R1, PBDC1, CCND2, SNAI2, HGF, SSB, ZNF12, MXRA5, IBTK, PLA2G7, ECM2, TCAF1, KCNIP3, GBP2, MYC, MSMO1, SERPINB1, ZNF146, ZNF260, MBNL1, ETAA1, DEK, IFI16,
CHIC1, TRIM2, VLDLR, JUN, FYCO1, IFIT2, ETS1, PAM, CALCRL, GPRASP1, MAMDC2, FZD4, ADAMTS5, DHCR24, PRLR, CCR1, SHLD2, GNB5, RBAK, SLC40A1, SAMD9L, PGRMC1, ANTXR2, SYT4, CYP1B1,
ASPH, GREB1, OMD, UGDH, ZNF334, TLR6, PDGFRA, SEPTIN7, CPED1, MTUS1, H2AC18, RAB7B, CTNNAL1, ASAH1, CTSA, PEG3, MARCKS, MRAS, IFIT3, GRB14, STARD13, SLC44A1, ROCK2, PPIG, SPARCL1,
MR1, BDH2, HSD17B3, ADGRL2, MGARP, CALD1, FKBP14, PCMTD1, RNF150, FGG, GNG12, DPYD, TMEM47, EXTL2, SH3BGRL, C7, TCEAL9, ZFP36L2, NOP58, CCPG1, STX7, CALB2, SUCLG2, NFIB, ASPN,
FSTL1, DAB2, SORBS2, CD83, CYBB, PLEK2, LAMP2, PI15, GASK1B, ODR4, FERMT2, SGCE, LUM, CMBL, SCARB2, RDX, CDH11, GHR, TRIM56, ITM2B, JUNB, HSD17B11, ARMCX3, MAPRE2, S1PR3,
KHNYN, ACSM3, GSTA1, FAM111A, HIVEP2, REPS2, MIMS2, WFIKKN2, PPM1L, CYBRD1, SFRP4, LRRK2, SKIC3, RBMS3, PCYOX1, NCOA7, NRK, RAB30, PDK4, GPR34, CWC22, RHOBTB3, POGLUT3, WWTR1, SWAP70,
CCNG1, ARHGAP21, MAP3K5, UBQLN2, LRRC58, TOP2B, NRP1, CYP17A1, HMGCS1, FMO1, SLC38A2, LIMA1, ATP10D, MBNL2, PDE7B, IQGAP1, OGN, ECHDC1, RP11-686D22.3, SC5D, RP11-686D22.7, DDR2, ARL6IP5, TRANK1, STAR

Down-regulated or lower (250):
CEP295NL, ACTRT2, ACR, C10orf90, TMCO5B, ROPN1B, CCER1, PRSS37, BCL2L14, ADAM5, LYZL6, ARMH2, CTC-441N14.4, C12orf42, FAM170A, WDR62, TSACC, C10orf62, GGTLC1, CMTM2, PRM2, RNF151, CXorf51B, NUP210P1, BIRC8,
GUCA1A, SPATA31D3, KRT19P1, FNDC8, TXNDC2, POM121L2, YBX3P1, AC008694.3, AC068042.1, DRC5, TMEM247, TMEM210, PPP3R2, SPAM1, TRIML1, CBY2, CCDC179, TMEM202, SPMAP2, LYZL2, GJA8, RP11-798K23.3, FSCN3, SELENOV, SPANXD,
CETN1, MYADML, RBBP8NL, OR10J1, C16orf82, TMEM225, CST8, LRIT1, ACSBG2, CCDC185, PLCZ1, RNF113B, ASB17, BTG4, CCDC42, TTLL6, CST13P, TEKTL1, GOLGA6L1, TESMIN, SLCO6A1, KIF2B, SPDYE4, CFAP107, GARIN6,
IQCF4P, CRISP2, TPD52L3, CCT8L2, FUNDC2P2, ACTL7B, CCDC197, AKAP4, BOD1L2, ITGB6, IQCF5, AC006014.8, MS4A6E, IGLL1, PPP1R2B, PHF7, TNP1, PGBDF, PGK2, FAM181A, TBATA, ZBTB32, ZCCHC13, HNRNPA1P15, CHCT1,
TEX13A, POM121L12, TMEM190, RP11-1137G4.5, RNASE11, TMCO5A, CCNA1, SPANXN3, ACTL7A, UBE2U, PFN3, CDC14C, SNX33P1, CAPZA3, RNF133, SPATA31A1, IQCF3, ZMYND10, CIMIP1, CIMAP1A, GARIN2, ELFN2, GSG1, ADIG, SPATA31D4,
MS4A5, TBC1D3F, KRT18P55, TMCO2, ODF1, TEX36, TCP11, ACTL9, TTLL10, RP11-322N21.2, CCIN, C20orf141, SLC26A8, C1orf105, BTBD16, DKKL1, PRM1, KLHL10, CAPN11, SPATA31E1, RP11-402G3.3, LELP1, SMIM23, ACRV1, CATSPERZ,
KCNU1, IL13, RP11-307F22.2, PDHA2, PRSS55, DDI1, RP11-123J14.4, TKTL2, UBQLN3, CCDC63, ADAM29, LYPD4, RP5-860F19.8, TSPAN16, RP11-548K12.13, SPACA3, FAM24A, FIMP1, SPATA31F1, GOT1L1, TEX55, BPIFA3, PRKACG, FAM47A, CFAP276,
SMCP, ADAM30, DNAJB8, FAM47B, SLC25A2, YBX2, C9orf153, CCDC187, RP11-668G10.2, TSSK1B, GARIN3, FTMT, SPATA31F2P, MFSD6L, TULP3P1, LYZL4, RP1-139D8.6, UGT3A1, TPPP2, BANF2, IQCF6, GARIN1B, C5orf52, NPIPB1P, SEPTIN12,
C16orf90, TBC1D3P2, CIMIP4, TBC1D3G, OVOL2, HMGB4, RIMBP3, IQCF1, SAXO1, RIIAD1, CLK2P1, SPACA4, TBC1D21, CFAP126, SPATA19, CT83, SLC22A14, TLCD3B, SPATA3, TEX44, PRSS58, MROH2B, RSPH6A, AC138647.1, DRC1,
HEATR9, ZNRF4, OR7E156P, KLF17, TEX47, H2AB3, SPATA31A3, TBC1D3P1, ERLN, FANCD2OS, ROPN1L, H2AC2P, DNAAF1, ADAM2, SPATA8, GTSF1L, SPATA16, ROPN1, IRGC, FSCB, CALR3, AC114783.1, RP11-430G17.1, PRR30, UBL4B

Gene set: Segregating Complete Insensitivity Characteristics GSE125222 1
Study: GSE125222
